# Acea

Organism: Homo sapiens
Source: Enrichr library LINCS L1000 Chem Pert Consensus Sigs
Set type: genes differentially expressed after treatment with a drug or compound
Resource: https://maayanlab.cloud/sigcom-lincs/#/Download

Up-regulated or higher (247):
SMC2, PEA15, E2F5, PDE4D, HAT1, STEAP1, HDDC2, TG, ZNF266, CXADR, MAGEA4, TNIK, NGLY1, DDAH1, POLE3, RAB15, CALD1, SPOCK1, PDE8B, PRPF4, SHB, ROBO1, CNN3, CCL20, CYP46A1,
DIPK1A, TDRD12, DBI, TMEM158, GGT1, MOXD1, BTG2, PLA2G4A, KLK2, QPCT, AKAP8L, EMP3, TENM1, TSHR, UXS1, CCT6A, CXCL9, NME4, MARK1, NOX4, MLF2, NFE2L3, MICALL1, STK38L, TNFRSF21,
LAMA5, PRUNE2, NT5E, CHST2, FKBP4, GNAI1, CD7, SGK1, RGS20, DDX3X, ITGB7, TPD52, LIMS1, RAB29, UBE2G1, CSRP2, STC1, BTG3, LDHB, TPST2, ITGA6, SULF1, MMP16, NELL2, MAGEA6,
CD44, CTSB, ATXN10, ADGRE1, PLPP2, APOL2, UGT8, NIPSNAP2, DKK4, TCEA1, SSB, DYNC1I2, NPR3, TFPI2, GOLGA8A, QRSL1, GGTLC1, RIMS3, MRPL13, SYNM, PDP1, CCNO, GANAB, IKBKE, HSPA4,
NAV2, HMG20B, DLD, SPART, FGB, SSX1, MAPK1, MSMB, NUP85, LRP12, MTCL1, PRAME, MTX2, CDH19, DSC1, PCP4, EMX2, LRP4, SNCA, INTS8, RFTN1, RELB, KCNJ16, MFSD12, ANOS1,
LAP3, FKBP14, POU4F1, SUB1, ARG2, HHEX, ANO3, PGF, NMU, PFKL, TRAF5, PNMA8A, KDM6A, DNMT3A, CIAO3, CA8, IGLL1, HIRA, RNF167, CXCL10, CTAG2, GPM6B, TMEM259, ENTPD1, CCN3,
IL1RAP, CCDC47, ZNF395, MCTP1, IGF2BP3, PRSS21, GDF15, LYN, DSCC1, RAB11FIP2, PTPRM, RAD23B, ORC1, FOXE1, PCOLCE2, GBP1, BCAP29, MACF1, ZNF692, RFC3, SMARCA1, DYNC1I1, LSM5, DLX5, LRRC8B,
HLA-DMB, PPOX, PRKCB, METTL5, CD79B, FGFR2, OSBPL10, POLG2, IFT57, GGCT, PLAAT4, NCAM1, AK5, DEPTOR, GSAP, BCHE, PPM1H, ITGA4, SLC26A4, PBXIP1, VTCN1, APOL1, DUOX2, GSDME, GSTP1,
CYP4B1, MRPS16, PIEZO1, ITGB1BP1, CCDC86, CHRM3, CD38, STUB1, TXNDC9, FADS3, ADA, SORD, GTPBP8, PLOD2, UBA6, SLC25A12, ITGAV, GRB7, GAD1, SH3BGRL, KCNAB1, ARNT2, PCLO, PRMT3, RTN1,
KLK3, CSGALNACT1, CXCL11, TWF1, KCNMB1, EOGT, CLDN1, SMC1A, MAGEA12, CLGN, PSCA, AGPAT5, GALNT7, EFR3A, HDAC9, E2F2, SH3GLB2, HOXA1, GDE1, TFCP2, ITPR1, MAGEA3

Down-regulated or lower (245):
OXTR, LGALS3, BCL2A1, EFHD1, MGLL, COL6A3, MLPH, ZEB2, RPS4Y1, LRRFIP1, KLF6, FXYD6, LDB2, SERPINB5, ACAT1, SLCO2B1, MISP, ADGRG2, EPHB2, TOB1, IFI44L, KLF4, SCGN, CLEC3B, CTSG,
TSPAN4, PCNA, CYTIP, SLC5A6, ABCC3, CCL4, RAB25, KAZN, CXCL2, TNNT1, ABCA8, CES2, VAT1, HS3ST2, FGF13, TTC39A, IL6R, COL3A1, CCR1, ASS1, MMP19, BRD4, FOLR2, MCOLN1, SERPING1,
SLCO2A1, BEX1, DPYSL2, MT1E, SPON1, RALB, SOX11, TCTN2, LASP1, PLA2G2A, PDGFRB, HERC5, CLEC4A, SIGLEC1, CFD, PTPRN2, IKZF1, MYLK, ADH1B, AUTS2, TNFRSF1B, FCGR2B, FXYD3, QKI, MX1,
LMNA, KDM5D, SLC2A10, UGT2B17, CAMK2N1, RNASE1, DNASE1L3, IGFBP5, MAB21L2, EIF1AY, NR2F2, COQ8A, FUCA1, RBP1, RXRA, FAR2, TUBB2A, RETREG3, SFN, TSPAN7, PCOLCE, KRT7, HMGB3, CEACAM6, QPRT,
SLC26A2, TCN1, CD300A, JAM3, TRIM8, EFNB2, ATF3, C5AR1, DDX3Y, DHCR24, FAXDC2, SERPINB1, DNAJB9, ALDOA, ANG, AQP9, ADA2, CLC, SH3BP4, LST1, HEPH, MB, BATF, SPP1, SYBU,
S100A8, BST2, EGR3, TMEM176B, SLC1A1, ABAT, SELENOP, CRYL1, ANPEP, GNA11, CEP57, MGP, MXRA5, DIAPH1, PDGFD, LYZ, AGR2, AGTR1, DHRS9, PCK1, IFIT1, TFF1, SNED1, ADH1C, PINK1,
DACH1, CLU, TREM1, C1R, CEACAM1, TSPAN8, CXCL12, FBXO2, SPTSSA, AOC1, IFI27, ALDH2, IFITM1, TIMP3, PHLDA1, MS4A4A, KIF1B, SCD, TAGLN, TFF3, TPBG, DSP, ENPP2, CYP27A1, SORBS3,
FGFR1, MUC5B, MALL, S100A14, LMCD1, KRT19, LPCAT1, SAMSN1, SPARCL1, MNDA, S100P, ACTA2, ID4, MARCKS, ELN, MEIS1, SLC67A1, IGSF6, LYPD1, MYH11, SLPI, DDAH2, PITX1, KLF10, AKR7A2,
TENT5A, MYL6B, GAS1, SIDT2, ACSL1, CYP1B1, ASCL1, OLFML3, FCGR3B, IFITM2, KCNE4, MEF2C, ADRA2A, FIS1, CHST15, LAMA3, CDA, INSR, TLR4, TXN, AKR7A3, CEACAM5, NDEL1, TSPAN13, IL1RN,
TMEM176A, LEPR, CRK, VWA5A, FOSB, PGAM1, KLHL21, EPHX1, F3, CD14, SSR4, SERPINB6, EAPP, IGFBP4, S100A9, PITRM1, SLC27A2, LY86, DCN, KRT8
